CPC006 DV90 6H-BRD-K17140735-11.1
Homo sapiens, Enrichr library LINCS L1000 Chem Pert

Set type: genes differentially expressed after treatment with a drug or compound
Resource: https://clue.io/

Up-regulated or higher (78):
ABCC6, ACKR4, ADRA2A, ADRA2B, AGK, AKIRIN2-AS1, AKR1A1, ALDH1A2, ALDOA, ALPG, APBB2, ATP5F1D, ATP6V0A1, AURKA, BAZ2A, BCAR3, C11orf71, CACNG5, CALU, CAPN10, CCDC59, CD40, CDK16, CDV3, CEP85,
CLEC1B, CYP51A1, DCAF11, DICER1, DLEC1, DPYSL3, EID1, ELK4, ERBB3, FBXW10B, FNDC4, FOXC2, GM2A, HACL2, HBS1L, HLF, HUNK, ICA1, IGFBP6, IGHA1, IL1R1, IL22RA1, IL6ST, ISG20L2, ITGB1BP2,
ITGB4, KRT10, KRT31, MARF1, MARS1, MCTP1, NAV2, NOX4, NPAS2, NPR2, P2RY2, PDS5A, PEA15, PLEKHH3, POLR1HASP, PRR14, PUS7L, RFC5, RGS9, RPS16, SNU13, TAF6, TAX1BP1, UTP14A, ZNF839,
ZNF84, ZNRF4, ZP2

Down-regulated or lower (66):
CEP83, CDHR1, PMP22, NCK2, RIMS2, STXBP2, SSTR3, IGF1R, NR2F6, CYP2A7, CTTN, PAX8, BAX, KAZN, MAMLD1, HTR3A, ADRA1A, UTP25, ITGB3, RPA1, ZXDB, PNLIPRP2, CLN5, RPL18, SLC3A2,
AGL, FAM50A, REEP4, EDA2R, HLA-DRA, ENPP1, RARB, YJU2, PLPP1, NPEPL1, CREM, MISP, AHNAK, AK2, RREB1, TMEM230, DAXX, APEH, PRY, BAIAP2, CTRB2, SOX11, ACTL7A, PLXNA1, SIKE1,
ATXN7L1, RXYLT1, AKR7A3, CROCC, ABCF1, ABCA6, ABCA5, FRS2, ASRGL1, MAIP1, NQO2, ATP2C1, ASCL3, CD163, CDC14B, APOBR
